COX6C
Homo sapiens, CM4AI KOLF21J CRISPRi Gene Perturbation Atlas, Harmonizome

Up-regulated genes (276):
GNAI1, CFAP184, JAML, CTSF, ASB2, C7orf25, COL12A1, TMPRSS7, NUDT3, RPS17, CAMK1G, RFC4, SLC46A2, CTSO, GRIN3A, ATP6AP2, RAB40A, UNC45B, MAN1A2, ISOC2, OR4D9, OXTR, CA7, TSR1, LIX1,
SH2D1B, TNFSF4, ACTA1, PCDHB1, RPL12, TRAM1L1, CFP, SMPD3, RSPH1, TSNAXIP1, SH3PXD2A, TRIM15, STXBP5, EXOC3L2, OCM, SEC62, SLFN12, HUS1B, ZNF563, SPINK6, RASD2, PPP1R3C, TRMT2A, ST18, MYPN,
CHRNA4, SLC25A20, CEP55, CFAP276, SLC24A5, MZB1, SPRY1, AP2S1, RPL3, CPB1, GRHL1, NRSN1, PCDHB7, MAG, RAD9B, ROPN1L, INHBE, IFT56, RPS15, GPR183, TMEM191C, H4C14, PTGIS, DEFB109B, LRRC31,
RUMY1, TSSK6, JHY, KCNA5, SLC22A6, OPRL1, TMEM196, AURKC, FAM13C, RHCE, RGN, EIF3F, PCDHB6, AIRE, HEATR1, ADGRE3, LTB, RACK1, CRYGN, PADI3, CFTR, SPON2, DENND6B, SNX31, SERPINB8,
WNT8B, CIMAP2, NT5E, KRTAP13-4, TEX53, PGM5, CCDC27, LOC122526780, TMPRSS5, TMEM184A, SULT1A2, RNASEL, SLC12A5, DNAJB13, NOS3, SOX7, TSPAN19, CD160, TUBB8, RASL11A, RPL35A, BRI3, CSAG1, C1QL3, PCDHB16,
PNMT, SPTLC3, DKKL1, MFNG, CAPN11, CTDNEP1, JAKMIP1, FER1L6, ZNF441, GPR83, MT1X, ZFP28, NME8, EFNA4, MAB21L2, IRGM, ANGPTL8, NPB, NGEF, SFTPD, PAX2, SPOP, PABPC1L2B, PCSK1, SERPINI2,
CLMN, KCNJ9, MPP7, PRDM6, C1orf202, AQP4, MLC1, ZCCHC24, INSRR, AOC2, RIPOR1, INHBA, RPL10, NSA2, POGLUT3, MANSC1, TSHZ1, KCNA2, NELL1, LPAR5, DUSP10, TPTE, CRTC1, TMEM132E, B4GALNT1,
FNDC1, OR52A5, NPAP1, ZNF235, FAM186A, ACBD4, PTPN7, GAS2L2, NBPF10, NPFFR1, CYTH1, WBP2NL, UPK2, ADGRE5, MAGED4, CRKL, SPOCK2, APLN, GRIK1, TICAM1, FAM222A, RPS8, BMP3, ABAT, MAGIX,
HCRTR2, THEM4, SPMIP8, RORC, RPS18, P2RY6, CRYGB, FRRS1, PSTPIP1, TMEM217, ABCB5, CHRFAM7A, CCDC9B, SPIDR, SULT2B1, LTB4R2, SLC2A9, PABPC1L2A, TUBB2B, ARMC5, UNC13C, SURF1, RTN4RL1, SLC26A7, TMEM272,
SERTAD4, GALK1, F2RL3, MTCL1, XKR3, MINAR1, RPL18, EBF2, FAIM2, ANO4, MMP19, PLA2G2A, MAP2K6, RBM46, HEY1, CSF1R, CRMP1, CORT, RPS11, RPL37A, MRPL52, SMDT1, SLC25A45, PCIF1, TMEM213,
SOX18, C6orf118, APOLD1, PAX5, DRP2, TGIF1, CIMIP5, SPDYE9, SIAH3, TRPC7, RPA4, MICAL2, NPIPB7, SLC28A1, FZD9, TRPV3, OR2A12, PSKH2, TUBA8, DRC1, STAG3, EEF1A1, NPIPA7, PDCD1LG2, WDR64,
CBLIF
